Gene list: LJP005 SKBR3 3H-AS-601245-10
Species: Homo sapiens
Database: Enrichr library LINCS L1000 Chem Pert
Set type: genes differentially expressed after treatment with a drug or compound
Resource: https://clue.io/

Up-regulated or higher (69):
- UBXN4 (UBX domain protein 4)
- ZDHHC11 (zDHHC palmitoyltransferase 11)
- PRAME (PRAME nuclear receptor transcriptional regulator)
- STOM (stomatin)
- DNM1L (dynamin 1L)
- FOSB (FosB proto-oncogene, AP-1 transcription factor subunit)
- CDK19 (cyclin dependent kinase 19)
- BNIP3L (BCL2 interacting protein 3 like)
- MAOA (monoamine oxidase A)
- MLF1 (myeloid leukemia factor 1)
- ZSCAN18 (zinc finger and SCAN domain containing 18)
- DCXR (dicarbonyl and L-xylulose reductase)
- RPS4Y1 (ribosomal protein S4 Y-linked 1)
- SRPX (sushi repeat containing protein X-linked)
- ATP2B1 (ATPase plasma membrane Ca2+ transporting 1)
- SERPINE2 (serpin family E member 2)
- MYO1B (myosin IB)
- CETN2 (centrin 2)
- STC1 (stanniocalcin 1)
- DPYD (dihydropyrimidine dehydrogenase)
- THBS2 (thrombospondin 2)
- SERPING1 (serpin family G member 1)
- WIF1 (Wnt inhibitory factor 1)
- MPO (myeloperoxidase)
- SLC1A1 (solute carrier family 1 member 1)
- CFB (complement factor B)
- CFD (complement factor D)
- TNNT1 (troponin T1, slow skeletal type)
- EGF (epidermal growth factor)
- TTN (titin)
- MOXD1 (monooxygenase DBH like 1)
- TSPAN6 (tetraspanin 6)
- GPM6A (glycoprotein M6A)
- TUBB2A (tubulin beta 2A class IIa)
- PHKA1 (phosphorylase kinase regulatory subunit alpha 1)
- PLAT (plasminogen activator, tissue type)
- WWTR1 (WW domain containing transcription regulator 1)
- EFEMP1 (EGF-like fibulin extracellular matrix protein 1)
- IFITM3 (interferon induced transmembrane protein 3)
- FBN2 (fibrillin 2)
- BPHL (biphenyl hydrolase like)
- ISG15 (ISG15 ubiquitin like modifier)
- ALDH1A3 (aldehyde dehydrogenase 1 family member A3)
- KRT18 (keratin 18)
- PLBD1 (phospholipase B domain containing 1)
- GPX3 (glutathione peroxidase 3)
- ACSL3 (acyl-CoA synthetase long chain family member 3)
- TUSC3 (tumor suppressor candidate 3)
- IFRD2 (interferon related developmental regulator 2)
- MAL (mal, T cell differentiation protein (MAL blood group))
- NUPR1 (nuclear protein 1, transcriptional regulator)
- PRKACB (protein kinase cAMP-activated catalytic subunit beta)
- ARG2 (arginase 2)
- FHL1 (four and a half LIM domains 1)
- TMEM158 (transmembrane protein 158)
- HSD11B1 (hydroxysteroid 11-beta dehydrogenase 1)
- STXBP2 (syntaxin binding protein 2)
- MYBPC1 (myosin binding protein C1)
- GALNT14 (polypeptide N-acetylgalactosaminyltransferase 14)
- NID1 (nidogen 1)
- CRELD2 (CRELD disulfide isomerase 2)
- ADH1B (alcohol dehydrogenase 1B (class I), beta polypeptide)
- AZU1 (azurocidin 1)
- PDLIM3 (PDZ and LIM domain 3)
- MBOAT7 (membrane bound acylglycerophosphatidylinositol O-acyltransferase MBOAT7)
- CYBRD1 (cytochrome b reductase 1)
- ITGA6 (integrin subunit alpha 6)
- CEP57 (centrosomal protein 57)
- SYNM (synemin)

Down-regulated or lower (72):
- ADM (adrenomedullin)
- ADO (2-aminoethanethiol dioxygenase)
- AURKA (aurora kinase A)
- BAMBI (BMP and activin membrane bound inhibitor)
- BLCAP (BLCAP apoptosis inducing factor)
- BTG1 (BTG anti-proliferation factor 1)
- CADM1 (cell adhesion molecule 1)
- CCNF (cyclin F)
- CDC20 (cell division cycle 20)
- CDKN1B (cyclin dependent kinase inhibitor 1B)
- CEBPB (CCAAT enhancer binding protein beta)
- CITED2 (Cbp/p300 interacting transactivator with ED-rich tail 2)
- CSTF1 (cleavage stimulation factor subunit 1)
- DDIT4 (DNA damage inducible transcript 4)
- DNAJB1 (DnaJ heat shock protein family (Hsp40) member B1)
- DTX4 (deltex E3 ubiquitin ligase 4)
- ESR1 (estrogen receptor 1)
- ETS2 (ETS proto-oncogene 2, transcription factor)
- FADD (Fas associated via death domain)
- GSPT2 (G1 to S phase transition 2)
- H1-0 (H1.0 linker histone)
- HERPUD1 (homocysteine inducible ER protein with ubiquitin like domain 1)
- HES1 (hes family bHLH transcription factor 1)
- ID1 (inhibitor of DNA binding 1)
- ID2 (inhibitor of DNA binding 2)
- IER5 (immediate early response 5)
- IMP3 (IMP U3 small nucleolar ribonucleoprotein 3)
- INHBB (inhibin subunit beta B)
- KAZN (kazrin, periplakin interacting protein)
- KRT14 (keratin 14)
- KRT17 (keratin 17)
- KRT23 (keratin 23)
- KRT7 (keratin 7)
- MARCKS (myristoylated alanine rich protein kinase C substrate)
- MRFAP1L1 (Morf4 family associated protein 1 like 1)
- MYC (MYC proto-oncogene, bHLH transcription factor)
- NEDD9 (neural precursor cell expressed, developmentally down-regulated 9)
- NET1 (neuroepithelial cell transforming 1)
- NRIP1 (nuclear receptor interacting protein 1)
- NRN1 (neuritin 1)
- NUP62 (nucleoporin 62)
- PBX1 (PBX homeobox 1)
- PFKFB3 (6-phosphofructo-2-kinase/fructose-2,6-biphosphatase 3)
- PIK3C3 (phosphatidylinositol 3-kinase catalytic subunit type 3)
- PIK3R1 (phosphoinositide-3-kinase regulatory subunit 1)
- PLAAT3 (phospholipase A and acyltransferase 3)
- PLK1 (polo like kinase 1)
- PPBP (pro-platelet basic protein)
- PSMA7 (proteasome 20S subunit alpha 7)
- RAE1 (ribonucleic acid export 1)
- RBM34 (RNA binding motif protein 34)
- RND3 (Rho family GTPase 3)
- RNF113A (ring finger protein 113A)
- RPP38 (ribonuclease P/MRP subunit p38)
- RUNX3 (RUNX family transcription factor 3)
- SCGB1D2 (secretoglobin family 1D member 2)
- SCGB2A1 (secretoglobin family 2A member 1)
- SFRP4 (secreted frizzled related protein 4)
- SLC30A1 (solute carrier family 30 member 1)
- SNAP25 (synaptosome associated protein 25)
- SOX9 (SRY-box transcription factor 9)
- SYT1 (synaptotagmin 1)
- TBPL1 (TATA-box binding protein like 1)
- TCF4 (transcription factor 4)
- THAP11 (THAP domain containing 11)
- TIPARP (TCDD inducible poly(ADP-ribose) polymerase)
- TNS3 (tensin 3)
- UMPS (uridine monophosphate synthetase)
- USP6NL (USP6 N-terminal like)
- XBP1 (X-box binding protein 1)
- YTHDF1 (YTH N6-methyladenosine RNA binding protein F1)
- ZFP36L2 (ZFP36 like 2 zinc finger CCCH-type)
